Gene list: Elavl1 KO mouse GSE49225 sample 2836
Species: Mus musculus
Database: Enrichr library Gene Perturbations from GEO
Study: GSE49225
Set type: genes differentially expressed after knockdown, knockout, mutation or overexpression of the named gene
Resource: http://www.ncbi.nlm.nih.gov/geo/

Up-regulated or higher (248):
Fastkd3 Hoxa7 Popdc1 Fbxo46 Popdc3 Ephx1 Rxfp1 H4c11 Lce3e Tgfb3 Mef2c Palmd Il4i1 Ccng1 Parm1 Timmdc1 Ctsh Moxd1 Tfcp2l1 Tmem126b Selenow Gm9930 Fxyd6 Ckb Tspan7
1810015C11Rik Gpc3 Ugp2 Gata2 Ebf1 Dcxr Cnksr3 Zc2hc1a Cdh3 2210409E12Rik Ube2m Pitx2 Ldb2 Crlf1 C030034I22Rik Serpinb6c Ackr3 Rnf113a2 C530014P21Rik Sema3f Neurl4 Prr14 Kif1a P2ry6 Pisd-ps1
Pygb Fam174c 6720422M22Rik Dusp8 Klrg2 Col2a1 Depp1 Fndc10 Klhl30 Fkbp9 Peg13 Gdf15 Capn6 Adh1 Thumpd1 Irf3 Ttll2 Slc14a1 Fgf10 Bean1 Nuak2 Serpine2 Osr1 Tmem238 Dhrs9
Mrps27 Galnt18 Lims2 Gde1 Spire2 Kcne4 Fam20c Slc2a13 Ppp1r3c Fmo1 St8sia2 Gspt2 Samd5 Gm19939 Itpripl2 Cited2 Btbd6 Nrp1 4933427D14Rik Tinagl1 Ephb6 Cdsn Inmt Serpinb1a Cdh13
Fgfrl1 B4galnt2 Tnfrsf11b Unc5b B3GNT1 Gpc6 Gpr137 Mmp23 Emb Tnik Lamtor1 Rab4a Npepl1 Serpina3n Ddit4l Rnf169 Polr2l Nkd2 Rasl11a Clasrp C230098O21Rik Pate2 Gas6 Izumo4 Sccpdh
Shox2 Eln Ankrd1 Pard6g Def6 Inha Vegfd Cspg4 Rccd1 Zfp579 Acsl1 Rspo2 Ccnd2 Klc2 Macrod1 Lhx9 Trappc2l Sat2 Rasl11b Cldn10 Ccdc124 Cavin3 Stbd1 Tmem80 Mir503hg
Nt5c3 Pid1 Edn1 Ccn2 Fstl3 Dglucy Myom1 Mks1 Isl1 Olfm1 Rcan2 Nox4 C1qtnf3 Alkbh6 Fam89b H19 2810408B13Rik Cdo1 Hnf1b Dbp Aplp1 Lrrc75b Agt Slc25a47 Nxn
Bax Tenm4 Glo1 Crip2 Tbx3 Nme3 Ccdc3 Gamt 6720427H10Rik Gm3014 Mid2 Zfp362 F2rl1 Ecrg4 Rspo3 Serping1 Drc4 Mrps12 Col4a2 Gjb3 Rgs5 Mical2 Rgs6 Brinp1 Glrx
Sugp2 H4c1 Txnip Psmd8 Actg2 Zfr2 Hoxa5 6820431F20Rik Fhl1 Appl2 Efna5 D130046C19Rik C030013C21Rik Slc1a3 Sprr2g Col4a1 Ccnd1 Sbk1 9930105H17Rik Mageh1 Llgl2 Cdkn1a Thy1 Pcdhb7 Nrep
3300002I08Rik Eid2 Pet100 Sdr39u1 Coq10a Cd200 Serinc2 Aqp1 Pkia Tox Dkk3 Elobl Cdkn1c Tceal5 Polr1g Cirbp Haus8 H4c9 Lama5 Epdr1 A730054J21Rik BC017158 Nudt19

Down-regulated or lower (352):
Prr33 Cfap91 Plxdc1 Fam237b Fkbp11 Cxcl1 Col5a3 Nfkbie Cpz Eva1a A130038J17Rik Cln3 Tmem45a Pcsk9 Phf11d Clcn7 Has2 Ccn5 Zfp52 Rrad Socs3 BC034090 Igfbp4 Meiob Lgals3bp
Slc27a1 Uap1 Nnmt Bnc1 Cxcl9 Ppp1r9a Renbp Rrp7a Emilin2 H2-DMb1 Col6a5 Mfsd2a Il33 Larp6 Bdkrb1 Artn Srpra Bicd1 Gdnf Cyba Ccl7 Irf7 Hsf4 Qpct Usp18
Sp140 Tnfaip2 Zfp160 Trim34a Scd1 Grin3a Igfbp3 Ca12 H2-T23 Ebf3 Dennd3 Sik1 Mrgprf Oas1b C230037E05RIK Eprs1 BC017643 Psmb8 Smpdl3b Entpd2 Ca5b Nt5dc2 Gdf10 Bmper Nlrc5
Sema4a Cavin4 Hycc1 Steap1 Gfpt2 Gabra3 Ppan Dram1 Tgfbi Xlr4a Btc Plekhg4 Nhsl2 Enox1 Gria1 Flrt3 Ccl9 Scara3 Il13ra1 Map4k1 Fam180a Psmb10 Apol9a Cnrip1 Evi2a
Foxred2 Osr2 Stat2 Hexd Iqgap2 Isg15 Syne4 Tmem68 Angptl4 Axin2 Parp14 Hsd11b1 Arhgap18 Ptprv Plac8 Aldh3a1 Csrnp1 Egfr Krt19 Slc6a4 Tspoap1 Pdlim4 Fos Frrs1 Col14a1
Apol9b Mmp9 Msln Sgk1 Enpp2 Zfp182 AI118078 Igfbp6 Gstk1 Mfap5 Oas2 Podnl1 Arv1 Irf1 Apobec3 Tgfbr3 Prl2c3 Cebpb C130023A14Rik Adcy4 Mgst2 Gm10115 Ptgis Lefty1 Arhgap22
Cxcl10 Etv4 Arsj Traf1 Rhbdl3 Scara5 C3 Gpx7 Rsad2 Anpep Mlkl Rasl10a St6galnac2 Pdk4 Ttc39c Cpxm1 Trpc3 Mmp3 Mfap4 Ifi27l2a Bst2 Sh2d6 Tfrc Atf4 Irgm2
Ctsk Gbp3 Itga10 Ecm1 Znhit6 Eqtn Gldc Mmp10 Fpr2 Pip5k1b Aspg Ccl8 Gpr149 Ggt7 Bcl3 Hoxc9 Arhgef39 Ccl5 Otx1 Csprs Arhgap45 Pter Helz2 Cxadr Pbp2
Cd74 Apol7a Fes Dhx58 Ccl2 Cd274 Mmp13 Gdf9 Sprr2k Col15a1 Cyp7b1 Raet1b H2-M3 Greb1 Crabp1 Arhgef3 Hgf Met Ramp3 Psme1 Unc5c Dnaaf3 AU020206 Mx1 Gstt1 Ociad2
Eif2ak2 Eng Cthrc1 Mycl Xist Slc2a3 Gba2 AW551984 Mapk12 Rgcc Snhg11 Slco2a1 Lrrc15 Rbp1 Angptl6 Ldlr Cd34 Noct Cygb Stmn2 Pstpip1 Irf9 Or4c35 Bcl6b Rnf213
Fbln1 Tmem176a Mx2 Tmem86a Dpep1 Lrrc17 Ddx25 Slco4a1 Casp4 Rgs11 Fgf7 Slc2a6 Upp1 Brinp3 AI607873 Zfp985 Mbd5 Medag Gbp2b Mslnl Fastkd5 Ppbp Ugcg Ube2l6 Gsdmd
Ifi35 Alox5ap Abca8b Ampd1 Oasl2 Il34 Shfl Pdgfb Guca1a Ly6e Igtp Serpina3g Miat Fbxo32 Iigp1c Stac2 Plekhn1 Niban1 Gpr137b-ps Clip4 Hspb8 Fbxo2 Itgb4 Aldh3b1 Vegfc
Serpinf2 Lrig1 Rgs17 Egr2 Cpne4 Prl2c4 H2-DMb2 Tmem176b Uchl1 Itgb7 Gbp2 Pdzrn4 Xdh Lck Cdon B230209E15Rik Cyp51 Mettl24 Klf4 Uba7 Cxcl16 Psma1 Potefam1 Mgarp Arc
Fam20a Klra22 Nxph2 Ccz1 Apobec1 Disp1 Hspa12b Cmpk2 Erdr1x Mgst1 Prl2c2 Or5w20 Gbp7 Stab1 Tomm22 Mgat3 Rtl3 Atf3 Aif1l Ifit3 Thbs2 Epha3 Dusp23 Pamr1 Oas1g
Abcb1b
